BB-43-YQ76_0.01uM
Homo sapiens, Harmonizome dataset NIBR DRUG-seq U2OS MoA Box Gene Expression Profiles

Dose=0.01uM, Oxymetazoline, alpha1A-Adrenoceptor Agonists;alpha2A(2D)-Adrenoceptor Agonists targeting ADRA1B, ADRA1A, ADRA2A, HTR1E (Novartis, 4636)

Link: https://pubchem.ncbi.nlm.nih.gov/compound/4636
Set type: drug perturbation
Association: gene-drug perturbation associations by differential expression of gene following drug perturbation
Measurement: gene expression by RNA-seq

Increased expression (127):
RPLP1, FAU, RPS27, UBL5, RPLP2, UQCR10, UQCR11, RPS19, COX6B1, UBA52, COX5B, C19orf33, TMSB10, MT1E, RPL13A, RPL38, RPS15, LAMTOR4, UQCRQ, ATP5MF, RPL31, RPS10, RPS3, SELENOW, RPS9,
COX6A1, RPL35A, POLR2L, RPL37A, RPL18A, RPL37, CENPX, RPL19, S100A2, ROMO1, TMEM258, ATP5F1E, OST4, COX8A, TALDO1, NDUFA11, RPS15A, RPL28, RPS17, NDUFA9, SF3B5, ELOB, RPL36, RPL41, RPLP0,
RPS29, PSMB6, NDUFB9, S100A6, RPS18, RPL18, MRPL41, LGALS1, NDUFB11, ATP5ME, RPS21, NDUFB2, MT2A, MRPL52, MZT2B, ATOX1, RNF181, COX7A2, DTYMK, RBX1, NDUFC2, NDUFB7, TMEM109, TSTD1, NAA38,
PSME2, RPL35, RPS7, RPS14, NDUFAF8, BOLA2B, C5orf46, SSR4, UQCRH, CHURC1-FNTB, S100A9, ANXA2, RPS11, SNRPD2, BLOC1S1, MRPL14, PFDN5, UBC, NDUFA3, IFITM3, PNKD, MTLN, NDUFA2, MRPL33, ECI1,
RPS27A, RPS26, NDUFB6, RPL34, RPL39, MRPS21, OAZ1, RPS5, RPS28, POLR2F, SNRPC, DDTL, MYL12B, RPL15, S100A10, HINT1, PSMB3, COXFA4, TOMM5, GADD45GIP1, PSMC3, NDUFB4, VPS28, NDUFA6, TIMM13,
MRPL13, PSMB1

Decreased expression (21):
NFKBIA KPNB1 SF3B6 MCM3 PKM CALD1 CCNI CBX4 PHGDH SPPL3 LRRC37B SPPL2A SPG21 SOX4 ATP6V0C EWSR1 TLN1 NONO RAB43 RBFA SERPINH1
